Gene list: LJP006 HA1E 24H-afatinib-10
Species: Homo sapiens
Database: Enrichr library LINCS L1000 Chem Pert
Set type: genes differentially expressed after treatment with a drug or compound
Resource: https://clue.io/

Up-regulated or higher (156):
DDIT4, CLEC2B, NR4A2, KYNU, CHI3L1, CTSL, ATF3, GAGE3, MCOLN1, ATP6V1E1, IL1R2, ADIRF, NUPR1, UBE2L6, PSAP, HSPBAP1, KLHL24, HBB, MS4A6A, LY96, SPP1, SPRY2, ATP2B2, TDO2, ASS1,
CTNS, GRN, VAT1, CD36, ARNT2, H2AC6, MSMO1, STAT1, RHOQ, CYP51A1, HMOX1, CDKN1A, RSAD2, ASAH1, SCG5, PIK3CA, INSIG1, RNF13, SLC30A1, MS4A4A, PLTP, TOB1, VSIG4, ATF4, SCPEP1,
SLCO4A1, CXCR4, PLIN2, GDF15, HTATIP2, RAB29, DUSP6, IFIT3, GPNMB, DUSP3, C1QA, AIM2, CTSK, CTSA, LHFPL2, CPE, HSPA1A, C14orf132, CCN3, GLRX, DNAJB1, KCNJ2, PMP22, RGS1, GNPDA1,
EMX2, HLA-DPA1, SLC3A2, ASNS, HSPA9, SERPINF1, PDE4DIP, CTSD, TRIM2, NPC1, JOSD1, TDP2, CD163, TGIF1, PLA2G4A, SCD, GRB7, POPDC3, RRAGD, SQSTM1, TPP1, MX2, EVI2A, DENND1B, ZNF331,
GULP1, WBP2, CHAC1, ALAS1, TSC22D3, MOSPD1, NEAT1, DHRS2, ZNF91, HSPH1, DPP4, IFI6, TIMP1, FABP4, SLC5A3, SAT1, SLC7A8, FTH1, CEBPB, SH3BP5, SLC6A8, H2BC12, LGALS3, LAMP2, CLN3,
PPP1R15A, AVPI1, HSD17B7, CD74, ECM1, E2F2, SRPX, GEM, TMEM140, C1QB, DDIT3, ATP6V1C1, ST18, PCLO, MAN1A1, MMP3, DUSP5, SPRY1, HSD17B11, DHRS7, CD55, GHITM, SESN1, IL13RA2, HSPA6,
HEXB, SLC2A3, NEU1, ANGPTL2, HOXD1, ISG20

Down-regulated or lower (148):
- CCN2 (cellular communication network factor 2)
- FABP7 (fatty acid binding protein 7)
- FPGS (folylpolyglutamate synthase)
- TMEM47 (transmembrane protein 47)
- ANXA3 (annexin A3)
- FNBP1 (formin binding protein 1)
- MSL1 (MSL complex subunit 1)
- TGFB1I1 (transforming growth factor beta 1 induced transcript 1)
- CDK1 (cyclin dependent kinase 1)
- NEK7 (NIMA related kinase 7)
- ALCAM (activated leukocyte cell adhesion molecule)
- PLK2 (polo like kinase 2)
- PAICS (phosphoribosylaminoimidazole carboxylase and phosphoribosylaminoimidazolesuccinocarboxamide synthase)
- LOX (lysyl oxidase)
- LOXL2 (lysyl oxidase like 2)
- SEPTIN2 (septin 2)
- PNMA2 (PNMA family member 2)
- PCCB (propionyl-CoA carboxylase subunit beta)
- ITGAV (integrin subunit alpha V)
- FILIP1L (filamin A interacting protein 1 like)
- EDF1 (endothelial differentiation related factor 1)
- HOXA5 (homeobox A5)
- TACSTD2 (tumor associated calcium signal transducer 2)
- PRSS23 (serine protease 23)
- ADAM10 (ADAM metallopeptidase domain 10)
- EPHB2 (EPH receptor B2)
- IGF1R (insulin like growth factor 1 receptor)
- RASA1 (RAS p21 protein activator 1)
- CYTH1 (cytohesin 1)
- PLAT (plasminogen activator, tissue type)
- THBS1 (thrombospondin 1)
- CCL19 (C-C motif chemokine ligand 19)
- PYGL (glycogen phosphorylase L)
- COL5A1 (collagen type V alpha 1 chain)
- MYBL1 (MYB proto-oncogene like 1)
- PRDX2 (peroxiredoxin 2)
- NR2F2 (nuclear receptor subfamily 2 group F member 2)
- ANXA6 (annexin A6)
- CIRBP (cold inducible RNA binding protein)
- MSH6 (mutS homolog 6)
- TFDP1 (transcription factor Dp-1)
- AMIGO2 (adhesion molecule with Ig like domain 2)
- MYCBP (MYC binding protein)
- LRIG1 (leucine rich repeats and immunoglobulin like domains 1)
- IL6ST (interleukin 6 cytokine family signal transducer)
- EDN1 (endothelin 1)
- FLNB (filamin B)
- CDH2 (cadherin 2)
- EGF (epidermal growth factor)
- IGFBP3 (insulin like growth factor binding protein 3)
- HOXA10 (homeobox A10)
- PGM1 (phosphoglucomutase 1)
- ACTN1 (actinin alpha 1)
- PDGFC (platelet derived growth factor C)
- MOK (MOK protein kinase)
- CSRP2 (cysteine and glycine rich protein 2)
- PTCH1 (patched 1)
- KDELR2 (KDEL endoplasmic reticulum protein retention receptor 2)
- TGFB2 (transforming growth factor beta 2)
- EVL (Enah/Vasp-like)
- DMD (dystrophin)
- CXCL12 (C-X-C motif chemokine ligand 12)
- GPRC5A (G protein-coupled receptor class C group 5 member A)
- PDLIM2 (PDZ and LIM domain 2)
- IGFBP5 (insulin like growth factor binding protein 5)
- TUBB (tubulin beta class I)
- F2RL1 (F2R like trypsin receptor 1)
- ACTG2 (actin gamma 2, smooth muscle)
- CD24 (CD24 molecule)
- EFEMP1 (EGF-like fibulin extracellular matrix protein 1)
- SERPINE1 (serpin family E member 1)
- SHCBP1 (SHC binding and spindle associated 1)
- LTF (lactotransferrin)
- HNRNPDL (heterogeneous nuclear ribonucleoprotein D like)
- COCH (cochlin)
- SLC16A3 (solute carrier family 16 member 3)
- CCL2 (C-C motif chemokine ligand 2)
- SLC4A4 (solute carrier family 4 member 4)
- CALD1 (caldesmon 1)
- CFLAR (CASP8 and FADD like apoptosis regulator)
- TOP2A (DNA topoisomerase II alpha)
- NRIP1 (nuclear receptor interacting protein 1)
- CNN1 (calponin 1)
- RBPMS (RNA binding protein, mRNA processing factor)
- SFRP1 (secreted frizzled related protein 1)
- RRM2 (ribonucleotide reductase regulatory subunit M2)
- OLFM4 (olfactomedin 4)
- GSTM3 (glutathione S-transferase mu 3)
- TGM2 (transglutaminase 2)
- DLGAP5 (DLG associated protein 5)
- TPM1 (tropomyosin 1)
- STMN1 (stathmin 1)
- IDH2 (isocitrate dehydrogenase (NADP(+)) 2)
- NEDD9 (neural precursor cell expressed, developmentally down-regulated 9)
- LOXL1 (lysyl oxidase like 1)
- CD81 (CD81 molecule)
- KCNE4 (potassium voltage-gated channel subfamily E regulatory subunit 4)
- WNT5A (Wnt family member 5A)
- CENPU (centromere protein U)
- SERPINE2 (serpin family E member 2)
- NCAPG2 (non-SMC condensin II complex subunit G2)
- GALNT2 (polypeptide N-acetylgalactosaminyltransferase 2)
- FIS1 (fission, mitochondrial 1)
- FNDC3B (fibronectin type III domain containing 3B)
- CRIM1 (cysteine rich transmembrane BMP regulator 1)
- SRI (sorcin)
- PDZK1 (PDZ domain containing 1)
- SRSF3 (serine and arginine rich splicing factor 3)
- SFPQ (splicing factor proline and glutamine rich)
- GATA6 (GATA binding protein 6)
- CTNNAL1 (catenin alpha like 1)
- PALLD (palladin, cytoskeletal associated protein)
- ARHGDIB (Rho GDP dissociation inhibitor beta)
- ADGRG1 (adhesion G protein-coupled receptor G1)
- CCNA2 (cyclin A2)
- TNS1 (tensin 1)
- RSU1 (Ras suppressor protein 1)
- ID4 (inhibitor of DNA binding 4)
- FLNA (filamin A)
- DEPTOR (DEP domain containing MTOR interacting protein)
- MBNL1 (muscleblind like splicing regulator 1)
- DLC1 (DLC1 Rho GTPase activating protein)
- KRT7 (keratin 7)
- TSPYL5 (TSPY like 5)
- IPO5 (importin 5)
- SNRNP25 (small nuclear ribonucleoprotein U11/U12 subunit 25)
- MYL9 (myosin light chain 9)
- PXMP2 (peroxisomal membrane protein 2)
- CD59 (CD59 molecule (CD59 blood group))
- MYBL2 (MYB proto-oncogene like 2)
- ADD3 (adducin 3)
- MCM5 (minichromosome maintenance complex component 5)
- ALDH1A3 (aldehyde dehydrogenase 1 family member A3)
- MARCKS (myristoylated alanine rich protein kinase C substrate)
- MCM4 (minichromosome maintenance complex component 4)
- TNC (tenascin C)
- FBLN5 (fibulin 5)
- MGP (matrix Gla protein)
- OXTR (oxytocin receptor)
- HOPX (HOP homeobox)
- GLIPR1 (GLI pathogenesis related 1)
- TBC1D4 (TBC1 domain family member 4)
- PLOD2 (procollagen-lysine,2-oxoglutarate 5-dioxygenase 2)
- IGFBP7 (insulin like growth factor binding protein 7)
- NUSAP1 (nucleolar and spindle associated protein 1)
- MYC (MYC proto-oncogene, bHLH transcription factor)
- SMAD3 (SMAD family member 3)
- LRRC17 (leucine rich repeat containing 17)
